# BRD-A16820783_-666_HEPG2_6.0_h_10.0_um

Organism: Homo sapiens
Source: Harmonizome dataset LINCS L1000 CMAP Signatures of Differentially Expressed Genes for Small Molecules
Set type: small molecule perturbation
Association: gene-small molecule associations by differential expression of gene following small molecule perturbation
Measurement: gene expression by L1000 assay

Increased expression (90):
- 1060P11.3
- ADAMTS1 (ADAM metallopeptidase with thrombospondin type 1 motif 1)
- ADGRL2 (adhesion G protein-coupled receptor L2)
- ALDH1A3 (aldehyde dehydrogenase 1 family member A3)
- ARL4C (ARF like GTPase 4C)
- ATF3 (activating transcription factor 3)
- ATP2B4 (ATPase plasma membrane Ca2+ transporting 4)
- BHLHE40 (basic helix-loop-helix family member e40)
- BMP2 (bone morphogenetic protein 2)
- BTG3 (BTG anti-proliferation factor 3)
- CD47 (CD47 molecule)
- CD9 (CD9 molecule)
- CLEC2B (C-type lectin domain family 2 member B)
- CRABP1 (cellular retinoic acid binding protein 1)
- CX3CL1 (C-X3-C motif chemokine ligand 1)
- CXADR (CXADR cell adhesion molecule)
- CYP4B1 (cytochrome P450 family 4 subfamily B member 1)
- DEFB1 (defensin beta 1)
- DSP (desmoplakin)
- DSTN (destrin, actin depolymerizing factor)
- EGR1 (early growth response 1)
- EMP1 (epithelial membrane protein 1)
- ENAH (ENAH actin regulator)
- EREG (epiregulin)
- ETS2 (ETS proto-oncogene 2, transcription factor)
- F2RL1 (F2R like trypsin receptor 1)
- FAM3C (FAM3 metabolism regulating signaling molecule C)
- FHL2 (four and a half LIM domains 2)
- FOSB (FosB proto-oncogene, AP-1 transcription factor subunit)
- FOSL1 (FOS like 1, AP-1 transcription factor subunit)
- FXYD6 (FXYD domain containing ion transport regulator 6)
- GEM (GTP binding protein overexpressed in skeletal muscle)
- GPM6B (glycoprotein M6B)
- HDAC9 (histone deacetylase 9)
- IDS (iduronate 2-sulfatase)
- IER3 (immediate early response 3)
- IFT57 (intraflagellar transport 57)
- IGL (immunoglobulin lambda locus)
- JAG1 (jagged canonical Notch ligand 1)
- JUN (Jun proto-oncogene, AP-1 transcription factor subunit)
- KLF10 (KLF transcription factor 10)
- KLF4 (KLF transcription factor 4)
- KLF6 (KLF transcription factor 6)
- KRT14 (keratin 14)
- KRT15 (keratin 15)
- KRT5 (keratin 5)
- KRT7 (keratin 7)
- MAFF (MAF bZIP transcription factor F)
- MCL1 (MCL1 apoptosis regulator, BCL2 family member)
- MMP7 (matrix metallopeptidase 7)
- MOXD1 (monooxygenase DBH like 1)
- MT1E (metallothionein 1E)
- MT1F (metallothionein 1F)
- MT1G (metallothionein 1G)
- MT1H (metallothionein 1H)
- MT1HL1 (metallothionein 1H like 1)
- MT1X (metallothionein 1X)
- MT2A (metallothionein 2A)
- NCAM1 (neural cell adhesion molecule 1)
- PFKP (phosphofructokinase, platelet)
- PHLDA1 (pleckstrin homology like domain family A member 1)
- PHLDA2 (pleckstrin homology like domain family A member 2)
- PPP1R15A (protein phosphatase 1 regulatory subunit 15A)
- PRR7 (proline rich 7, synaptic)
- PTN (pleiotrophin)
- REEP5 (receptor accessory protein 5)
- RHOB (ras homolog family member B)
- RIPK4 (receptor interacting serine/threonine kinase 4)
- RND3 (Rho family GTPase 3)
- S100A2 (S100 calcium binding protein A2)
- S100A8 (S100 calcium binding protein A8)
- SCGB1A1 (secretoglobin family 1A member 1)
- SERPINE1 (serpin family E member 1)
- SFN (stratifin)
- SLC7A1 (solute carrier family 7 member 1)
- SMAD3 (SMAD family member 3)
- SOX4 (SRY-box transcription factor 4)
- SPINT2 (serine peptidase inhibitor, Kunitz type 2)
- SPRR1A (small proline rich protein 1A)
- SPRR1B (small proline rich protein 1B)
- TACSTD2 (tumor associated calcium signal transducer 2)
- TAGLN2 (transgelin 2)
- TM4SF1 (transmembrane 4 L six family member 1)
- TMEM45A (transmembrane protein 45A)
- TUBA1A (tubulin alpha 1a)
- TUBB2B (tubulin beta 2B class IIb)
- UCHL1 (ubiquitin C-terminal hydrolase L1)
- VAT1 (vesicle amine transport 1)
- WFDC2 (WAP four-disulfide core domain 2)
- ZFP36 (ZFP36 zinc finger CCCH-type)

Decreased expression (77):
- ABCB6 (ATP binding cassette subfamily B member 6 (LAN blood group))
- AGR2 (anterior gradient 2, protein disulphide isomerase family member)
- AGT (angiotensinogen)
- AKR1C3 (aldo-keto reductase family 1 member C3)
- ALDH3A1 (aldehyde dehydrogenase 3 family member A1)
- AP2B1 (adaptor related protein complex 2 subunit beta 1)
- BAMBI (BMP and activin membrane bound inhibitor)
- BASP1 (brain abundant membrane attached signal protein 1)
- BMP4 (bone morphogenetic protein 4)
- CA2 (carbonic anhydrase 2)
- CCND2 (cyclin D2)
- CD36 (CD36 molecule (CD36 blood group))
- CDC20 (cell division cycle 20)
- CDH11 (cadherin 11)
- CEBPA (CCAAT enhancer binding protein alpha)
- CPS1 (carbamoyl-phosphate synthase 1)
- CXCL12 (C-X-C motif chemokine ligand 12)
- CYP26B1 (cytochrome P450 family 26 subfamily B member 1)
- DAPK1 (death associated protein kinase 1)
- DEPTOR (DEP domain containing MTOR interacting protein)
- DLEU1 (deleted in lymphocytic leukemia 1)
- EIF2S3 (eukaryotic translation initiation factor 2 subunit gamma)
- ENPP2 (ectonucleotide pyrophosphatase/phosphodiesterase 2)
- FTH1 (ferritin heavy chain 1)
- GAS1 (growth arrest specific 1)
- GRB14 (growth factor receptor bound protein 14)
- H2BC8 (H2B clustered histone 8)
- HBD (hemoglobin subunit delta)
- HOXC6 (homeobox C6)
- IFITM1 (interferon induced transmembrane protein 1)
- IRS2 (insulin receptor substrate 2)
- ITM2A (integral membrane protein 2A)
- KIF20A (kinesin family member 20A)
- LGR5 (leucine rich repeat containing G protein-coupled receptor 5)
- MAFB (MAF bZIP transcription factor B)
- MAP3K5 (mitogen-activated protein kinase kinase kinase 5)
- MAP4K4 (mitogen-activated protein kinase kinase kinase kinase 4)
- MAP7 (microtubule associated protein 7)
- MCAM (melanoma cell adhesion molecule)
- ME1 (malic enzyme 1)
- MMP9 (matrix metallopeptidase 9)
- MUC5B (mucin 5B, oligomeric mucus/gel-forming)
- MYRF (myelin regulatory factor)
- NDRG2 (NDRG family member 2)
- NEAT1 (nuclear paraspeckle assembly transcript 1)
- NID2 (nidogen 2)
- NPR3 (natriuretic peptide receptor 3)
- NPY1R (neuropeptide Y receptor Y1)
- NR2F2 (nuclear receptor subfamily 2 group F member 2)
- NRIP1 (nuclear receptor interacting protein 1)
- PACSIN3 (protein kinase C and casein kinase substrate in neurons 3)
- PCCB (propionyl-CoA carboxylase subunit beta)
- PCSK6 (proprotein convertase subtilisin/kexin type 6)
- PLXND1 (plexin D1)
- PRKCB (protein kinase C beta)
- PRKCH (protein kinase C eta)
- QPRT (quinolinate phosphoribosyltransferase)
- RAD23B (RAD23 nucleotide excision repair protein B)
- RHOBTB3 (Rho related BTB domain containing 3)
- RXRA (retinoid X receptor alpha)
- S100P (S100 calcium binding protein P)
- SELL (selectin L)
- SERPINA1 (serpin family A member 1)
- SERPINE2 (serpin family E member 2)
- SKP2 (S-phase kinase associated protein 2)
- SLC16A7 (solute carrier family 16 member 7)
- SLC27A2 (solute carrier family 27 member 2)
- SRC (SRC proto-oncogene, non-receptor tyrosine kinase)
- TCN1 (transcobalamin 1)
- TF (transferrin)
- TFF1 (trefoil factor 1)
- THY1 (Thy-1 cell surface antigen)
- TIMM9 (translocase of inner mitochondrial membrane 9)
- WFS1 (wolframin ER transmembrane glycoprotein)
- ZC3H13 (zinc finger CCCH-type containing 13)
- ZDHHC11 (zDHHC palmitoyltransferase 11)
- ZNF318 (zinc finger protein 318)
